# Transcriptomic Study Selenium Injury GSE122165 1

Organism: Mus musculus
Source: Enrichr library RNAseq Automatic GEO Signatures Mouse
Set type: genes differentially expressed between conditions of a GEO RNA-seq study

Up-regulated or higher (250):
1810055G02Rik, 2010003K11Rik, Aass, Abcc3, Acnat2, Acox1, Adgrv1, Ahcyl, Ahsg, AIM1, Alb, Aldh1a1, Aldh1l1, Alpk1, Ambp, Ang, Apcs, Apoa1, Apoa4, Apof, Apoh, Apon, Por, Arhgef26, Asic5,
Atp11a, B3galt1, B4galt1, Bcl3, Bhmt, Btg2, C3, C4bp, C9, Cpb2, Caskin2, Cd74, Cdip1, Cdkn1a, Cdo1, Cep85, Cers6, Cfb, Chd9, Clpx, Clu, Cp, Cplane1, Cpn2, Cpt1a,
Ctf1, Ctsl, Cxcl1, Cxcl9, Cyb561, Cyp2b10, Cyp2d26, Cyp3a11, Cyp3a13, Cyp46a1, Ddx5, Dmbt1, Crp, Dnajc12, Dop1b, Ech1, Eci2, Efna1, Egr1, Lbp, Ell, Elovl5, Epas1, Epha2, Erdr1x, Fabp4,
Fam25a, Fam47e, Farp1, Fbxo31, Fbxo6, Fermt2, Fetub, Fga, Fgb, Fgg, Fgl1, Fkbp5, Fmo5, Fn1, Fpgs, G0s2, Gan, Garem1, Gas6, Gfra1, Gjb2, Gm12346, Gm13394, Gm15772, Gm5526,
Gm7694, Gne, Grhpr, Grn, Gstm3, H2-D1, H2-K1, H6pd, Hmgcl, Hmgcs2, Hmox1, Hnf4a, Hp, Hpx, Hspb8, Icam1, Id2, Ifitm2, Ifitm3, Il17ra, Il1r1, Il6ra, Inhbe, Irf2, Itih3,
Itih4, Junb, Jund, Kng2, Krt18, Krt8, Lcn2, Ldha, Ldhd, Litaf, Lpgat1, Lrg1, Lrp1, Ly6a, Ly6e, Map1lc3b, Map3k5, Map7d1, Mat1a, Megf9, Met, Mid1, Miga1, Mrap2, Msrb1,
Mt1, Mt2, Mtss1, Mtus1, Mup12, Mup21, Myd88, Myh9, Nat8f2, Nedd4l, Nfil3, Nlrp12, Nme2, Nos1ap, Hrg, Nrg4, Obp2a, Oplah, Orm1, Orm3, Osgin1, Pcx, Pex11a, Pfkfb1, Pid1,
Pik3ap1, Plin2, Plin4, Pprc1, Prg4, Prox1, Ptp4a1, Ptpn1, Pzp2, Raph1, Retreg1, Rhobtb1, RP24-560O24.2, Rpl21, Rpl3-ps1, Rpl35a, Rplp0, Rps18, Rps2-ps10, Rps26-ps1, Rps3a2, Rps4x, Rpsa-ps10, Saa1, Saa2,
Saa3, Saa4, Sae1, Sds, Scara5, Scarb2, Serinc3, Serpina10, Serpina11, Serpina3m, Serpina3n, Serpina7, Serpinf2, Spp1, Sh3bp2, Shld2, Slc10a2, Slc27a2, Slc30a5, Slc35e3, Slc39a14, Slc3a1, Slc41a1, Slc41a2, Snx10,
Socs3, Xdh, Srsf5, St3gal5, St6gal1, Stat3, Steap4, Sult1a1, Susd6, Syt12, Tacc2, Tdo2, Tifa, Tmem19, Tmem87b, Tnfrsf1a, Trp53inp2, Ttpa, Ubb, Vtn, Wbp1l, Wdr45b, Xbp1, Zbtb16

Down-regulated or lower (250):
A1cf Aadat Abca8a Abcb11 Abcc2 Acbd5 Acly Acmsd Acsl1 Acsm1 Adh4 Adipor2 Ahcy Akap13 Akr1c14 Akr1c19 Alas1 Als2 Aox3 Apol7a Tat Atp2a2 Atxn1 B4galnt1 C130074G19Rik
C2 C8b Calr Cat Ces1c Ces3a Ces3b Comt Coq8a Creld2 Scp2 Cth Cxcl12 Cyp2a5 Cyp2c23 Cyp2c39 Cyp2c67 Cyp2c68 Cyp2c70 Cyp2d22 Cyp2f2 Cyp4a12a Cyp4a12b Cyp4f14 Cyp7a1
Cyp7b1 Cyp8b1 Dapk1 Dbp Dctn3 Ddah1 Ddc Depp1 Deptor Derl3 Dgat2 Dhrs7l Dnajc3 Dock8 Dpyd Eef2 Egfr Elovl6 Ern1 Ero1b Errfi1 Etnppl Fabp5 Fam13a Fam20c
Fbp1 Fbxo21 Fdx1 Fkbp4 Ftl1 G6pc1 Ghr Gls2 Gm15459 Gm16332 Gm28661 Gm2a Gm8893 Gm9625 Gnmt Gnpda1 Got1 Gpcpd1 Gsta3 Gstm2 Gstp1 H2-T13 H2-T3 Hacl1 Hagh
Hao1 Hbb-bs Hc Herpud1 Hes6 Hgd Hipk2 Hmgcr Hsd17b2 Hsd3b2 Hsd3b3 Hsd3b5 Hsp90aa1 Hsp90ab1 Hsp90b1 Hspa5 Hspa8 Hsph1 Hyou1 Iah1 Igf1 Igfals Inmt Insig1 Itih5
Kcnk5 Keg1 Klb Klf15 Klkb1 Kynu Ldlr Lifr Lipa Lratd2 Mafb Manf Map3k13 Mbl2 Mcm10 Mlec mt-Atp6 mt-Atp8 mt-Co1 mt-Co3 mt-Cytb mt-Nd1 mt-Nd2 mt-Nd4 mt-Nd4l
mt-Nd5 Mug1 Mup10 Mup11 Mup13 Mup14 Mup16 Mup17 Mup19 Mup2 Mup3 Mup15 Mup7 Nat8f1 Noct Nrep Nsmf Ntrk2 Nudt7 Oaf Oat Osbpl8 Pah Pck1 Pdia3 Pdia4
Pebp1 Pfkfb3 Phyh Pklr Ppp2r5a Prkaa2 Prkd3 Raet1d Retsat Rps18-ps5 Rps18-ps6 Rps2-ps13 Rps26 Rps3a1 Rps4x-ps Sbk1 Scd1 Sec14l2 Sel1l Selenbp2 Serp1 Serpina12 Serpina3k Sgms2 Sigmar1
Slc10a1 Slc17a2 Slc22a30 Slc22a7 Slc25a25 Slc2a2 Slc35e2 Slc38a2 Slc38a4 Slc40a1 Slc46a3 Slc66a2 Slc6a6 Slc7a2 Slco1a1 Slco1b2 Slco2a1 Sord Srd5a1 Stard4 Sult2a8 Syvn1 Tbcel Tcim Thrsp
Tmt1a Tmt1b Tob1 Tsc22d1 Tsc22d3 Tsku Ttc39c Txndc5 Ubc Ugp2 Ugt1a1 Ugt1a9 Ugt2a3 Ugt2b1 Ugt2b34 Ugt2b35 Ugt2b36 Ugt2b38 Ugt2b5 Ugt3a2 Ulk2 Upp2 Vcp-rs Zbtb20

Study: GSE122165
